# BRD-K86797399_pracinostat_HCC515_24_h_1.11_um

Organism: Homo sapiens
Source: Harmonizome dataset LINCS L1000 CMAP Signatures of Differentially Expressed Genes for Small Molecules
Set type: small molecule perturbation
Association: gene-small molecule associations by differential expression of gene following small molecule perturbation
Measurement: gene expression by L1000 assay

Increased expression (44):
- 1060P11.3
- ABCG1 (ATP binding cassette subfamily G member 1)
- ALDOC (aldolase, fructose-bisphosphate C)
- ANO10 (anoctamin 10)
- CCN2 (cellular communication network factor 2)
- CD36 (CD36 molecule (CD36 blood group))
- CDC42EP3 (CDC42 effector protein 3)
- CPT1A (carnitine palmitoyltransferase 1A)
- CSGALNACT1 (chondroitin sulfate N-acetylgalactosaminyltransferase 1)
- CYP1B1 (cytochrome P450 family 1 subfamily B member 1)
- DDX42 (DEAD-box helicase 42)
- DLD (dihydrolipoamide dehydrogenase)
- DOCK9 (dedicator of cytokinesis 9)
- DPYSL2 (dihydropyrimidinase like 2)
- EGLN3 (egl-9 family hypoxia inducible factor 3)
- FZD7 (frizzled class receptor 7)
- GET1 (guided entry of tail-anchored proteins factor 1)
- HBB (hemoglobin subunit beta)
- ISG15 (ISG15 ubiquitin like modifier)
- KCNJ16 (potassium inwardly rectifying channel subfamily J member 16)
- LACTB2 (lactamase beta 2)
- LIPA (lipase A, lysosomal acid type)
- MAP7 (microtubule associated protein 7)
- MARCHF6 (membrane associated ring-CH-type finger 6)
- ME1 (malic enzyme 1)
- PCDH9 (protocadherin 9)
- PDK4 (pyruvate dehydrogenase kinase 4)
- PDZK1 (PDZ domain containing 1)
- PRAF2 (PRA1 domain family member 2)
- QPCT (glutaminyl-peptide cyclotransferase)
- RCAN1 (regulator of calcineurin 1)
- RGS1 (regulator of G protein signaling 1)
- S100P (S100 calcium binding protein P)
- SLC26A2 (solute carrier family 26 member 2)
- STC1 (stanniocalcin 1)
- SYT1 (synaptotagmin 1)
- TCIM (transcriptional and immune response regulator)
- TRD (T cell receptor delta locus)
- TRDV3 (T cell receptor delta variable 3)
- TRIB2 (tribbles pseudokinase 2)
- TSPAN13 (tetraspanin 13)
- TSPYL5 (TSPY like 5)
- TXNRD1 (thioredoxin reductase 1)
- TYROBP (transmembrane immune signaling adaptor TYROBP)

Decreased expression (48):
- LOC100505650
- SMC4 (structural maintenance of chromosomes 4)
- PLS3 (plastin 3)
- PCLAF (PCNA clamp associated factor)
- XBP1 (X-box binding protein 1)
- LMNB1 (lamin B1)
- EIF5 (eukaryotic translation initiation factor 5)
- TOP2A (DNA topoisomerase II alpha)
- IGFBP7 (insulin like growth factor binding protein 7)
- SORL1 (sortilin related receptor 1)
- HACD3 (3-hydroxyacyl-CoA dehydratase 3)
- HTRA1 (HtrA serine peptidase 1)
- DCN (decorin)
- FOSL1 (FOS like 1, AP-1 transcription factor subunit)
- TCL1A (TCL1 family AKT coactivator A)
- RRM1 (ribonucleotide reductase catalytic subunit M1)
- MCM2 (minichromosome maintenance complex component 2)
- PCNA (proliferating cell nuclear antigen)
- JCHAIN (joining chain of multimeric IgA and IgM)
- RRM2 (ribonucleotide reductase regulatory subunit M2)
- MUC1 (mucin 1, cell surface associated)
- BIRC5 (baculoviral IAP repeat containing 5)
- FEN1 (flap structure-specific endonuclease 1)
- SUV39H1 (SUV39H1 histone lysine methyltransferase)
- DCK (deoxycytidine kinase)
- SNRPB (small nuclear ribonucleoprotein polypeptides B and B1)
- COCH (cochlin)
- TGFBR3 (transforming growth factor beta receptor 3)
- GSAP (gamma-secretase activating protein)
- HMGB2 (high mobility group box 2)
- CLU (clusterin)
- PIP (prolactin induced protein)
- GUSBP11 (GUSB pseudogene 11)
- IGHM (immunoglobulin heavy constant mu)
- CCNB2 (cyclin B2)
- NSD2 (nuclear receptor binding SET domain protein 2)
- KCTD12 (potassium channel tetramerization domain containing 12)
- CCNA2 (cyclin A2)
- NID1 (nidogen 1)
- SNX7 (sorting nexin 7)
- SPRR3 (small proline rich protein 3)
- DPYD (dihydropyrimidine dehydrogenase)
- TFPI2 (tissue factor pathway inhibitor 2)
- SPARCL1 (SPARC like 1)
- CFH (complement factor H)
- CKS1B (CDC28 protein kinase regulatory subunit 1B)
- KLK11 (kallikrein related peptidase 11)
- LTF (lactotransferrin)
